AC-18-DC84_0.1uM
Homo sapiens, Harmonizome dataset NIBR DRUG-seq U2OS MoA Box Gene Expression Profiles

Dose=0.1uM, 7-Nitroindazole (Novartis, 1893)

Link: https://pubchem.ncbi.nlm.nih.gov/compound/1893
Set type: drug perturbation
Association: gene-drug perturbation associations by differential expression of gene following drug perturbation
Measurement: gene expression by RNA-seq

Increased expression (9):
- DHRS2 (dehydrogenase/reductase 2)
- MYL2 (myosin light chain 2)
- CDKN3 (cyclin dependent kinase inhibitor 3)
- NONO (non-POU domain containing octamer binding)
- RPS15 (ribosomal protein S15)
- FBL (fibrillarin rRNA 2'-O-methyltransferase)
- CALM2 (calmodulin 2)
- SLC16A6 (solute carrier family 16 member 6)
- RNASEK (ribonuclease K)

Decreased expression (1):
- PRPSAP2 (phosphoribosyl pyrophosphate synthetase associated protein 2)
